Gene list: CRCGN014_HEPG2_24H:C12
Species: Homo sapiens
Database: Harmonizome dataset Carcinogenome Chemical Perturbation Carcinogenicity Signatures
Description: geranyl acetate 39.6 um perturbation at 24 h in HEPG2 (Carcinogenome)
Set type: small molecule perturbation
Association: gene-small molecule perturbation associations by differential expression of gene following small molecule perturbation
Measurement: gene expression by L1000 assay

Increased expression (44):
- ABCC5 (ATP binding cassette subfamily C member 5)
- E2F2 (E2F transcription factor 2)
- ADRB2 (adrenoceptor beta 2)
- ADGRE5 (adhesion G protein-coupled receptor E5)
- INPP4B (inositol polyphosphate-4-phosphatase type II B)
- UBQLN2 (ubiquilin 2)
- GSTZ1 (glutathione S-transferase zeta 1)
- MSRA (methionine sulfoxide reductase A)
- HERC6 (HECT and RLD domain containing E3 ubiquitin protein ligase family member 6)
- LCN2 (lipocalin 2)
- CIAO3 (cytosolic iron-sulfur assembly component 3)
- CXCL2 (C-X-C motif chemokine ligand 2)
- PLS1 (plastin 1)
- AMDHD2 (amidohydrolase domain containing 2)
- SLC27A3 (solute carrier family 27 member 3)
- EPHA3 (EPH receptor A3)
- EPHB2 (EPH receptor B2)
- MAP3K4 (mitogen-activated protein kinase kinase kinase 4)
- ABHD6 (abhydrolase domain containing 6, acylglycerol lipase)
- PPARG (peroxisome proliferator activated receptor gamma)
- PIH1D1 (PIH1 domain containing 1)
- TIAM1 (TIAM Rac1 associated GEF 1)
- CCNF (cyclin F)
- HLA-DRA (major histocompatibility complex, class II, DR alpha)
- NOTCH1 (notch receptor 1)
- KDM5A (lysine demethylase 5A)
- TBXA2R (thromboxane A2 receptor)
- EVL (Enah/Vasp-like)
- NOL3 (nucleolar protein 3)
- NFKBIE (NFKB inhibitor epsilon)
- TIMM22 (translocase of inner mitochondrial membrane 22)
- EZH2 (enhancer of zeste 2 polycomb repressive complex 2 subunit)
- CCL2 (C-C motif chemokine ligand 2)
- CBR3 (carbonyl reductase 3)
- STIMATE (STIM activating enhancer)
- POLR2K (RNA polymerase II, I and III subunit K)
- VPS28 (VPS28 subunit of ESCRT-I)
- MAST2 (microtubule associated serine/threonine kinase 2)
- AGL (amylo-alpha-1,6-glucosidase and 4-alpha-glucanotransferase)
- MAGED2 (MAGE family member D2)
- CDK19 (cyclin dependent kinase 19)
- MYBL2 (MYB proto-oncogene like 2)
- APOM (apolipoprotein M)
- MAP7 (microtubule associated protein 7)

Decreased expression (34):
CCNB1, MRPS2, CDKN1B, NUP85, CD320, KDM3A, CNDP2, THAP11, PPP2R3C, GADD45A, HACD3, SCAND1, CASP7, ITFG1, NGRN, PEG10, RFC2, YME1L1, SNX11, IARS2, HMGCS1, TES, GTPBP8, GNAS, MAPK13,
RPS5, LOC124907782, HMG20B, EGF, PCNA, DHX30, KCTD2, PFKP, RPL8
